Gene list: CPC006 VCAP 6H-cay10618-10.0
Species: Homo sapiens
Database: Enrichr library LINCS L1000 Chem Pert
Set type: genes differentially expressed after treatment with a drug or compound
Resource: https://clue.io/

Up-regulated or higher (135):
- AASS (aminoadipate-semialdehyde synthase)
- ABCA5 (ATP binding cassette subfamily A member 5)
- ABCA6 (ATP binding cassette subfamily A member 6)
- ABCD3 (ATP binding cassette subfamily D member 3)
- ACTL8 (actin like 8)
- ADAMTS7 (ADAM metallopeptidase with thrombospondin type 1 motif 7)
- ADD3 (adducin 3)
- ADH5 (alcohol dehydrogenase 5 (class III), chi polypeptide)
- AK2 (adenylate kinase 2)
- ALG8 (ALG8 alpha-1,3-glucosyltransferase)
- ALX3 (ALX homeobox 3)
- ANKFY1 (ankyrin repeat and FYVE domain containing 1)
- AOX1 (aldehyde oxidase 1)
- APMAP (adipocyte plasma membrane associated protein)
- APOE (apolipoprotein E)
- AQP1 (aquaporin 1 (Colton blood group))
- ARID5B (AT-rich interaction domain 5B)
- ATP1B2 (ATPase Na+/K+ transporting subunit beta 2)
- AURKA (aurora kinase A)
- B4GALT4 (beta-1,4-galactosyltransferase 4)
- BBX (BBX high mobility group box domain containing)
- BSPRY (B-box and SPRY domain containing)
- C11orf71 (chromosome 11 open reading frame 71)
- C6orf120 (chromosome 6 open reading frame 120)
- CA14 (carbonic anhydrase 14)
- CA4 (carbonic anhydrase 4)
- CACNA1I (calcium voltage-gated channel subunit alpha1 I)
- CACNG4 (calcium voltage-gated channel auxiliary subunit gamma 4)
- CACNG5 (calcium voltage-gated channel auxiliary subunit gamma 5)
- CALU (calumenin)
- CAPRIN1 (cell cycle associated protein 1)
- CASP1 (caspase 1)
- CCDC59 (coiled-coil domain containing 59)
- CCKBR (cholecystokinin B receptor)
- CCL25 (C-C motif chemokine ligand 25)
- CD44 (CD44 molecule (IN blood group))
- CDC14B (cell division cycle 14B)
- CDKN2D (cyclin dependent kinase inhibitor 2D)
- CENPC (centromere protein C)
- CEP104 (centrosomal protein 104)
- CFH (complement factor H)
- CHD8 (chromodomain helicase DNA binding protein 8)
- CHKB (choline kinase beta)
- CNTN1 (contactin 1)
- COIL (coilin)
- COPZ2 (coat protein complex I subunit zeta 2)
- CTF1 (cardiotrophin 1)
- DDX4 (DEAD-box helicase 4)
- DGCR11 (DiGeorge syndrome critical region gene 11)
- DICER1 (dicer 1, ribonuclease III)
- DLEC1 (DLEC1 cilia and flagella associated protein)
- DNAAF2 (dynein axonemal assembly factor 2)
- DNAH6 (dynein axonemal heavy chain 6)
- DPM2 (dolichyl-phosphate mannosyltransferase subunit 2, regulatory)
- DUSP5 (dual specificity phosphatase 5)
- EDA2R (ectodysplasin A2 receptor)
- EIF1AX (eukaryotic translation initiation factor 1A X-linked)
- ELF5 (E74 like ETS transcription factor 5)
- ENPP1 (ectonucleotide pyrophosphatase/phosphodiesterase 1)
- EPOR (erythropoietin receptor)
- EPS8L2 (EPS8 signaling adaptor L2)
- ESR1 (estrogen receptor 1)
- FIP1L1 (factor interacting with PAPOLA and CPSF1)
- FMO2 (flavin containing dimethylaniline monoxygenase 2)
- FN1 (fibronectin 1)
- FOXC2 (forkhead box C2)
- G6PC2 (glucose-6-phosphatase catalytic subunit 2)
- GJB3 (gap junction protein beta 3)
- GPR107 (G protein-coupled receptor 107)
- H2BC4 (H2B clustered histone 4)
- HDAC6 (histone deacetylase 6)
- HEMK1 (HemK methyltransferase 1, mitochondrial release factors N(5)-glutamine)
- HLA-DRA (major histocompatibility complex, class II, DR alpha)
- HNF4A (hepatocyte nuclear factor 4 alpha)
- HNF4G (hepatocyte nuclear factor 4 gamma)
- HOMER2 (homer scaffold protein 2)
- HSP90B1 (heat shock protein 90 beta family member 1)
- HSPH1 (heat shock protein family H (Hsp110) member 1)
- IGHM (immunoglobulin heavy constant mu)
- IL1R1 (interleukin 1 receptor type 1)
- IPPK (inositol-pentakisphosphate 2-kinase)
- ITGA7 (integrin subunit alpha 7)
- ITGB4 (integrin subunit beta 4)
- ITGB5 (integrin subunit beta 5)
- JAK2 (Janus kinase 2)
- JPT2 (Jupiter microtubule associated homolog 2)
- KCND2 (potassium voltage-gated channel subfamily D member 2)
- KCND3 (potassium voltage-gated channel subfamily D member 3)
- KDM4A (lysine demethylase 4A)
- KLHL27 (kelch like family member 27)
- LAP3 (leucine aminopeptidase 3)
- LILRB3 (leukocyte immunoglobulin like receptor B3)
- LLPH (LLP homolog, long-term synaptic facilitation factor)
- MELK (maternal embryonic leucine zipper kinase)
- MFNG (MFNG O-fucosylpeptide 3-beta-N-acetylglucosaminyltransferase)
- MNAT1 (MNAT1 component of CDK activating kinase)
- NALF2 (NALCN channel auxiliary factor 2)
- NOP14-AS1 (NOP14 antisense RNA 1)
- NOTCH1 (notch receptor 1)
- NPEPL1 (aminopeptidase like 1)
- NPHP4 (nephrocystin 4)
- NR0B2 (nuclear receptor subfamily 0 group B member 2)
- NREP (neuronal regeneration related protein)
- NUDT7 (nudix hydrolase 7)
- OXA1L (OXA1L mitochondrial inner membrane insertase)
- PAGR1 (PAXIP1 associated glutamate rich protein 1)
- PHGDH (phosphoglycerate dehydrogenase)
- PIP4K2A (phosphatidylinositol-5-phosphate 4-kinase type 2 alpha)
- PKLR (pyruvate kinase L/R)
- POLG2 (DNA polymerase gamma 2, accessory subunit)
- PPCDC (phosphopantothenoylcysteine decarboxylase)
- PRCP (prolylcarboxypeptidase)
- PTPN21 (protein tyrosine phosphatase non-receptor type 21)
- PTPRC (protein tyrosine phosphatase receptor type C)
- PYY (peptide YY)
- RAD50 (RAD50 double strand break repair protein)
- RAMP2 (receptor activity modifying protein 2)
- REEP4 (receptor accessory protein 4)
- RPA1 (replication protein A1)
- SIRT3 (sirtuin 3)
- SMYD3 (SET and MYND domain containing 3)
- SORBS3 (sorbin and SH3 domain containing 3)
- SOX11 (SRY-box transcription factor 11)
- SPAG7 (sperm associated antigen 7)
- ST8SIA3 (ST8 alpha-N-acetyl-neuraminide alpha-2,8-sialyltransferase 3)
- TAF1A (TATA-box binding protein associated factor, RNA polymerase I subunit A)
- TAX1BP1 (Tax1 binding protein 1)
- TMEM230 (transmembrane protein 230)
- TMEM97 (transmembrane protein 97)
- WNT7A (Wnt family member 7A)
- WSB2 (WD repeat and SOCS box containing 2)
- XBP1 (X-box binding protein 1)
- ZNF586 (zinc finger protein 586)
- ZWILCH (zwilch kinetochore protein)
- ZXDC (ZXD family zinc finger C)

Down-regulated or lower (53):
NRAS, AAGAB, CACNB1, COG7, HBS1L, PLS1, FAM135A, CD320, BDH2, CAD, RFX5, GABRP, OR10J1, HEBP2, ATP6V0E1, ADD3, EIF2B3, ACAA1, ANO10, ARL1, ACTN2, BMP6, CD86, PRDM1, C3,
GNAT1, HNRNPH2, TNFAIP8, B4GALT7, CNOT4, CCND3, EED, APC2, EGFR, BHMT2, HHLA1, CREBBP, ARAP3, BTF3P11, DHRS2, KRT10, SLC35A1, TP53BP1, ERG28, CABP2, ADIPOR2, SKP1, TRMT13, ADAMTS1, PRC1,
LYRM1, HTR3A, CACYBP
